Set: MAP3K5 knockdown 96h HCC515
Species: Homo sapiens
Database: Enrichr library L1000 Kinase and GPCR Perturbations
Set type: genes differentially expressed after knockdown, knockout, mutation or overexpression of the named gene
Resource: https://clue.io/

Up-regulated or higher (300):
C1orf216 MRTFA TBX4 OGFOD2 EVC PGC TBC1D22B DNAAF1 SRC RPS2 HDAC6 TIMM17A GEMIN4 PDE3B PGAP4 FTSJ1 GSTT1 GLO1 CEP152 PIM2 UPF3B HERC2 ZNF197 TBCD CYFIP1
GIGYF2 RAB27A STAT1 PREB CCDC144A NOP16 PRKD3 ANXA2 ABCC3 TBR1 CSPG5 TIMM10B FAM13C TRPC5 MYEF2 LDHAL6B SPARCL1 HCG4 SLC48A1 PPM1G ZBTB25 CREBZF LINC00472 EPB41L4A CYP3A43
PMS2P1 SDHAF3 CEBPZ DNAAF2 DKFZP547G183 AP1S2 IFIT5 GCNT2 QTRT1 IMMT CSNK1G2 CXXC1 HADHA RAVER2 EPB41L5 BMP1 LOC100499177 MRPS11 ATXN7L1 PKD2L2 DND1 USP22 GLE1 MGC4859 CSPP1
GUCY1A2 ALPL APAF1 TRAT1 POU6F1 BCL3 NEU2 FAM182B RASIP1 SMIM14 RIPOR2 GMEB1 NUCLEOLIN KCNMB2 LIG4 MAP1LC3C SERPINB10 PIK3R3 MCM3AP-AS1 GOLGA2P5 HERC2P3 CYP1A1 CHRNA10 BRCC3 TMEM248
TRIP12 TRGV5 RHBG HDLBP BCL2L1 OR7C2 NEIL1 PLLP POLDIP2 CUTC MSH4 TTLL5 FBXO40 KLF2 VAV3 MATN1 NISCH TUBGCP5 CGREF1 ASF1B MYH15 LTF HMG20A FAM86C1P DCLRE1B
PMPCB HYAL2 WDCP IKBKB MICALL1 OGFOD1 DHX15 PVRIG COL2A1 ZNF391 CDKL3 HAUS5 TMEM47 C9orf40 PSCA ATP6V0E1 SZT2 ITPA GLRX5 ROBO4 SCAMP2 PIP4K2B EYA1 ZNF37BP FRMD8
XYLB HES2 LHX5 CWC25 GFM1 ZYX ERN2 ADIPOR2 TAP2 TRAK1 ZBED8 OLAH PADI1 MT4 PCNT MAGEA8 CPEB3 MS4A5 ALS2CL GTPBP3 POT1 RPS29 DPP6 FASTKD4 GTF3C2
TFAM KDM4C GAGE1 CLUH FBXL18 PREPL SPATA6 PCTP B3GNT4 LMO4 POLR2E H1-10 H4C7 GSE1 SGCE ERG MIOS PHF3 ANKRD40 KLF6 RND1 KRT19P2 SOX10 SNRNP70 TOP3A
FAS TBL3 RPL5 RFC1 FARSA CTAGE1 AURKC COBL C1orf35 CTNNAL1 CDH19 CCDC88C NPHS2 GPR85 NOL6 OPHN1 SLC43A3 LIPG PCBP1 DHRS7B GPT SPN XPNPEP1 IKZF1 ELAVL1
PATZ1 B4GALT6 KRT8P12 AKT2 GSTCD SEC62 CRYGC CYLC1 APOOL NUP188 LPL SLC16A5 SNHG3 KIF15 LRRC20 C5 CDH18 CAB39 SAMD9 GPR25 SLC25A12 ZMIZ2 SCIN IDI2-AS1 P2RX5
CACTIN SLC44A1 TASOR USP16 OCEL1 FAM193A ZC3H7A ASIC1 MAP2K5 RCHY1 SCRN3 TFCP2L1 ZNF780B CTC1 CFAP46 RESF1 SPART LOC644450 SNTG2 TBC1D19 SLC2A8 ANXA2P2 SPAG6 FUT3 KIDINS220
RPS14 INPP5J GPR21 PARVB HECW1 CHAF1A RRAD PARG HSPB1 LIG3 COPS8 MAL PFKL GMPPB BRD8 TSPAN14 DEFB4A FAM76A JADE2 PML MCM3AP YTHDF2 RPIA ATAD2B DDX18

Down-regulated or lower (300):
GZMH NHLH1 MAPKAPK2 TRPM6 B3GALT2 YJU2B RPL27 ETV7 TNK2 CCDC69 ECE2 MAPKAPK5-AS1 NDUFV2 LRRC8E MAPK8IP2 ERCC5 CLOCK INVS KLRC4 SFRP4 HIF1AN RADX KCNQ1DN PTGER1 CREM
POU2F2 TUSC2 NCBP3 MAST1 GPR75 CKB MYH6 TBX2 CLEC2D CETN1 HPCA CD160 MORC1 FKBP4 OFD1 FUT5 RAP1A IRF2 LINC00837 OR11A1 SYT5 TRIM48 CDC37L1 COL1A1 ATP8B3
ZNF322P1 CDK5R1 ADAMTSL2 TULP2 DERL2 CD44 NIPAL3 TOLLIP FGF7 OR2J2 ACTR5 GPR3 IER3 GAS8-AS1 DMP1 TSKS TRPA1 ZNF195 ABCC9 PDE6B GPATCH3 CLSTN3 ANXA13 S100G MYOG
HS6ST1 QPCTL MAPK4 ULK1 NDUFAF4 ST3GAL1 SAXO6 DEF8 OR10H2 TAGLN3 FANCE OR3A2 BNIP1 LOC100507164 UNC45A PTP4A3 IGFBP2 PRPS1L1 CASP4 TNFSF11 TCL1A PPP4R3B ADAP2 NCAPD3 COL3A1
TDP2 GDF15 KLHL20 EPO ZNF165 COLQ DCHS1 SGSH TBCE STEEP1 TRPC7 CCKAR MRTO4 HLA-C SCNN1D SLC25A42 DLX2 VPS37C PTGDR RSPH6A NDUFS4 GFI1 OSBP HOXA3 RPS10
KLK15 ANKRD1 XIAP NRDE2 CYSLTR2 FOXN1 GHRH EDA2R DLGAP2 KCNA1 CACNB3 LOC100130741 KIAA1654 CEP104 PADI4 NEO1 NELL2 MRNIP WWC3 SAA3P EPOR FBXW11 SCRT1 NALF2 INTS8
OGG1 ARMCX4 KCNH6 YWHAZ H3C11 NPAP1 RNH1 MMP27 EDA SCG2 FOXI1 CACNA1I PDX1 MAP3K10 SLC35F5 CASP10 SLC19A4P CYP2A13 MAP2K4 CDKN2D AGO1 SPI1 DKKL1 KLRD1 EYA2
AFAP1 ASB4 PLXNB1 C10orf88 DNAJC22 STXBP5L PSMD2 ADAM22 GSN-AS1 OR7A5 RERE STAMBPL1 CLK3 IL18R1 LINC03124 CTPS2 FCGRT MAGEB3 BBS7 TRMO GLA PCDHB3 CCDC40 BUD31 PRKRA
ZZEF1 GLI2 MTO1 EEF1AKMT2 MFAP3L HIKESHI FAM131A SDK2 CAMSAP2 BEGAIN UXS1 KRT3 CYP2C19 CRYBA4 INTS1 DIAPH1 SPRY4 AP4E1 COL8A1 DPP3 PTH UNC13A NTSR1 RAI14 PDE1B
THOC5 ATPAF2 TMBIM4 SLC26A4 RAB5IF PSMA1 ASMT MYO9A ZNF674 GCGR GJB4 DUSP9 TNK1 DDR2 KRTAP5-9 CDK6 EPAS1 LRIT1 NECTIN2 ZFP37 CACNA1E TUBB1 FZD1 TCL6 BRS3
EXTL3 KIR2DL5A CUEDC2 SIGLEC5 DDA1 BRD7P3 TPTE IQSEC2 OXT SLC49A3 DRD4 LOC100287483 KCNK7 DSTYK ADCY1 DLX4 MLL4 ACVR2B SEMA4A COX5B SIX5 ATP7B JPH2 ACE MARK2
ATG12 FSHB DOC2A OCA2 PLEKHB2 SLC38A7 SALL2 LOC729799 POU1F1 OR1E1 HIC1 LIM2 H3C7 ITGA2 SERPINI2 KCNJ2 KIAA0232 SLC26A10P ARHGAP22 SMPD1 ACSF2 RAP2B PRDM9 OGN KCNQ2
